# A549 CURCUMIN 10UM 24H

Organism: Homo sapiens
Source: Enrichr library Sciplex Drug Perturbation Signatures 2025
Set type: genes differentially expressed after treatment with a drug or compound
Resource: https://jaspar.elixir.no/

Up-regulated or higher (499):
ABCC2, ABL2, ABR, ABTB3, ACACA, ACLY, ACSL3, ACTG1, ACTN4, ADAR, ADISSP, AFF1, AFTPH, AGO2, AGO3, AHDC1, AK1, AKR1B1, AKR1B10, AKR1C1, AKR1C2, AKR1C3, ALDH1A1, ALDH3A1, ALDH3A2,
ANKLE2, ANKRD11, ANXA1, ANXA2, AP2B1, AP3M2, ARF1, ARHGAP18, ARHGDIA, ARL4C, ARL6IP1, ASF1B, ASH1L, ASPH, ASPM, ASXL1, ATAD2, ATL2, ATP5F1E, ATPAF2, ATRN, ATRX, AUP1, AURKA, B4GALT5,
BAG6, BAZ1B, BMPR1A, BMPR2, BMS1, BORCS5, BPTF, BRD4, BRI3BP, CALM2, CAMK2D, CAPN2, CARMIL1, CAVIN1, CBX5, CCND1, CCND3, CCNF, CCNI, CCT7, CD2AP, CD320, CDC16, CDC25B, CDK19,
CDK5RAP2, CDV3, CEACAM6, CEBPG, CEMIP2, CENPE, CENPF, CENPO, CEP120, CEP350, CERS6, CERT1, CLIC1, CLINT1, CLSPN, CLTC, CMIP, CMTM4, COL26A1, COL5A2, COMT, COPB2, COX10, COX4I1, CPSF2,
CREBBP, CRYBG3, CXXC1, CYB5D2, CYP24A1, DAG1, DCAF7, DEK, DENR, DHX15, DHX34, DIP2B, DNAJB1, DNAJC3, DNAJC5, DNPEP, DNTTIP2, DOCK7, DPYSL2, DSCAM, DST, DTNB, DTX2, DYNC1H1, EARS2,
EBF1, ECPAS, ECT2, EEF2, EGFR, EIF3I, EIF4B, EIF5, EIF5AL1, EIF5B, ELOF1, EMC3, ENAH, ENO1, EP400, EPB41L2, EXOC4, FADS2, FAM222B, FAR1, FAT1, FBXO34, FBXW11, FKBP3, FKBP4,
FKBP8, FLNB, FNBP1L, FRK, FRMD5, FTL, FXYD5, GABRB3, GALM, GALNT14, GAPDH, GCLM, GCNT2, GEN1, GIGYF2, GK5, GLCE, GMPS, GNB1, GNPDA1, GOLPH3L, GPBP1, GPC1, GPRC5A, GPS2,
GPX2, GRAMD1B, GRB2, GTF3C1, GYS1, H2AZ2, H3-3B, HECW1, HELLS, HEXIM1, HIF1A, HIPK2, HNF1A, HNRNPAB, HNRNPC, HNRNPR, HNRNPU, HSDL2, HSF1, HSP90AA1, HSP90AB1, HSPA8, HSPBP1, HSPD1, HSPH1,
IGF2BP1, IGFBP6, INTS4, ITFG1, KARS1, KAT6A, KIAA1217, KIF11, KIF14, KIF20B, KIF3C, KIF5B, KPNB1, KRT18, KRT8, KRT81, KTN1, LAMC1, LAPTM4B, LARP4B, LIN9, LMAN2, LMCD1, LRP11, LSM14A,
LURAP1L, MACF1, MAGI3, MAML2, MAML3, MAP4K5, MAP7, MARCHF6, MAST2, MBD4, MED25, METTL16, MKI67, MKLN1, MMS22L, MORC4, MRPL19, MTDH, MTREX, MYO1B, MYO1E, MYO5C, MYOF, NAMPT, NAP1L1,
NBAS, NCAPD2, NCAPG, NCOA3, NCOA6, NCOR1, NDUFB10, NDUFB2, NDUFS8, NEIL3, NFAT5, NFE2L1, NFE2L2, NIN, NIPSNAP2, NLN, NOL8, NONO, NOP56, NPEPPS, NR4A1, NRIP1, NRP1, NUCKS1, NUDT19,
NUDT5, NUP107, NUP153, NUP155, NUP62, NUP98, OLA1, OSBPL10, OSGIN2, OST4, PABPC1, PACS1, PAICS, PAQR5, PARN, PBX1, PCM1, PCNT, PDE3A, PDE4B, PDIA6, PDLIM5, PDS5A, PEBP1, PEG10,
PHACTR2, PHB1, PHF14, PHGDH, PHIP, PHLPP1, PIGL, PIGU, PITPNC1, PKM, PLXNA2, POLA1, PPA1, PPIG, PPIP5K2, PPP2R5C, PPP3CA, PPP4R3B, PPP6R3, PPTC7, PPWD1, PRAG1, PRKCA, PRKCI, PRKDC,
PRMT1, PRXL2A, PSMA1, PSMA3, PSMD1, PSMD2, PSME4, PTBP3, PTGES3, PTMA, PTMS, PTOV1, PTPN11, PTPN12, PTPN4, PTPRA, PTPRM, QTRT2, R3HDM1, RAB10, RACK1, RALGAPA1, RAN, RANBP9, RANGAP1,
RASAL2, RBM17, RBM47, RCAN2, RFX2, RFX3, RICTOR, RNASE3, RNASEH1, RNF121, RNF141, RNF213, RNFT2, ROCK1, ROCK2, RPH3AL, RPIA, RPL14, RPL32, RPL38, RPL7, RPLP1, RPLP2, RPS2, RPS21,
RPS3, RPS6, RPSA, RSF1, RSL1D1, RTN4, RTN4RL2, RTTN, RUFY2, RUVBL2, S100A4, S100A6, SAPCD2, SART3, SBF2, SCAMP2, SCARA5, SCARB2, SCD, SCFD2, SCLT1, SEC24B, SERP1, SFT2D2, SGCE,
SIK3, SKAP2, SKIC3, SLC16A1, SLC1A5, SLC3A2, SLC4A2, SLC7A11, SLC7A5, SLF1, SMC3, SMC4, SMG7, SMYD3, SNRPA, SNRPB, SOCS6, SPTBN1, SRPK2, SSB, SSRP1, ST3GAL2, ST3GAL5, STK24, STX8,
SYT1, TADA2A, TAF2, TANGO6, TBC1D1, TBC1D4, TCF7L2, TEAD1, TENT2, THADA, THRAP3, TIMP1, TKT, TMEM164, TMEM230, TMEM248, TMSB10, TOMM20, TOP2A, TOPBP1, TOR1AIP1, TPI1, TPX2, TRAM1, TRIM16,
TRIM28, TTC3, TUBA1B, TUBA1C, TUBB, TXN2, UBAC2, UBB, UBC, UBE2G1, UBE2M, UBE2R2, UBR2, UBR3, UBTF, UGDH, UHRF2, UROS, USP14, USP9X, UTP20, VCP, VEZT, VIRMA, VKORC1L1,
VTA1, WAPL, WASF2, WASHC5, WDFY3, WNK1, WWTR1, XRCC6, YBX3, YLPM1, YWHAE, YWHAZ, YY1AP1, ZCCHC10, ZDHHC20, ZEB1, ZKSCAN1, ZMAT4, ZMYND8, ZNF394, ZNF526, ZNF573, ZNF721, ZNRF3

Down-regulated or lower (500):
AATF, ABCA3, ABCC3, ABCC4, ABHD3, ABI2, ABL1, ABLIM1, ACER3, ACOT7, ACVR1, ADGRG6, AFG3L2, AGR2, AHI1, AKAP13, AKR1A1, AKT3, AMFR, ANAPC5, ANK3, ANKRD27, ANKRD44, ANTXR1, ANXA4,
AP3D1, APBB2, APP, APTX, ARF4, ARFGEF2, ARHGAP17, ARHGAP26, ARHGAP32, ARHGAP42, ARHGAP5, ARHGEF11, ARHGEF28, ARHGEF3, ARID2, ARID4B, ASAP1, ATM, ATOSA, ATP2A2, ATP8B1, ATXN2, ATXN7L1, AUTS2, AVL9,
AVPI1, BABAM2, BBS9, BCAS3, BCAT2, BCL2L1, BICD1, BIRC6, BMPR1B, BRAF, BRIP1, BSG, CA12, CACNA1D, CALU, CAMK1D, CANX, CARNMT1, CBFB, CCNYL1, CCSER2, CD81, CDK13, CELF1, CEP170,
CHD7, CHKA, CHORDC1, CLASP2, CLIC4, CLIP1, CLNS1A, CLSTN1, CLU, CNKSR2, CNKSR3, CNOT2, CNTN1, CNTNAP3, CNTNAP3B, COASY, COL4A4, CORO2A, COX7C, CP, CPPED1, CRIM1, CRTC3, CSGALNACT1, CSNK1A1,
CSTPP1, CTSA, CTSD, CTSL, CUX1, CYB5B, CYBRD1, CYP2S1, DAPK1, DCAF6, DDX27, DENND5B, DHX29, DIAPH2, DNAAF9, DNAH14, DNAJC11, DNM1, DNM2, DPP8, DSG2, DSTN, DYM, EFNA5, EGLN1,
EHBP1, EIF4G1, ELMO1, EML4, ENOSF1, ENSA, EPAS1, EPN2, EPS8, ERBIN, ERC2, ERICH1, ERN1, ERRFI1, ETFA, ETNK1, EXOC6B, EXT1, FAM120B, FAM13B, FAM168A, FANCC, FBXO11, FCGBP, FGD6,
FHIT, FILIP1, FN1, FNDC3B, FOCAD, FOSL1, FOXN2, FOXP1, FRMD3, FTO, FUT8, G3BP2, GALNT15, GATAD2A, GBE1, GGT1, GLG1, GLIS3, GMDS, GNAQ, GON4L, GPATCH2L, GPATCH8, GPCPD1, GRIN2D,
GSK3B, GSR, HDAC7, HEATR1, HERC1, HERC2, HGSNAT, HIP1, HIPK3, HSP90B1, HSPA9, IGF1R, IGFBP3, IGFBP4, IMMP2L, INO80, INTS7, INTS8, IPO7, IQCB1, IQCJ-SCHIP1, IQGAP2, ITGB1, ITGB4, JMJD1C,
KCMF1, KCNT2, KDELR1, KIAA1958, KIF13A, KIFC3, KLF12, KLHL5, KLHL8, KMT2C, KMT2D, KMT5B, KYNU, LAMA5, LAMB1, LARP1, LDLRAD4, LGALS3BP, LIMCH1, LIMD1, LIPH, LLGL2, LNX1, LPAR1, LPCAT3,
LPGAT1, LRBA, LRMDA, LRP10, MAP1B, MAP3K14, MAP4K4, MAPKAP1, MCM9, MDN1, MED13, METAP2, MINK1, MLPH, MLXIP, MTFR1, MTUS1, MUC5B, MYCBP2, MYO18A, N4BP2L2, NCKAP1, NCOA2, NDUFAF6, NDUFS1,
NEDD4, NFATC3, NFIA, NHS, NHSL1, NINL, NOVA1, NR6A1, NRG1, NSD1, NSMCE2, NTN4, NTS, NUCB1, NUCB2, NUDCD3, NUFIP2, OCIAD2, OPHN1, OSMR, P4HB, PAPPA, PAPSS2, PARD3B, PATJ,
PCBP2, PCDH9, PCED1B, PCNX2, PCSK5, PCYOX1, PDCD6IP, PDE10A, PDE4D, PDE7B, PDE8A, PDGFD, PDXDC1, PDZD8, PECR, PHLDB2, PIAS1, PIK3C2B, PIKFYVE, PKN2, PKP4, PLA2G4A, PLAA, PLAUR, PLCB4,
PLD3, PLD5, PLEC, PLOD2, PLS3, POGZ, POTEF, PPA2, PPP1R13B, PPP2R3C, PPP4R1, PPP4R3A, PRELID2, PRKAR1B, PRKCSH, PRKD2, PRPF3, PRPF40A, PRTG, PSAT1, PTER, PTPRG, PTPRS, PTRH2, PUM1,
PUM2, PUS7, R3HDM2, RAB11FIP3, RAB1A, RAB7A, RAI1, RAI14, RANBP10, RANBP17, RASA2, RBFOX3, RBM39, RBM6, RBMS2, RBPMS, RERE, RFX7, RHBDD3, RHPN2, RIN2, RIOK3, RMND1, RNASE1, RNF145,
RNF215, RNF38, RPAP2, RPL13A, RPL19, RPL23, RPL27, RPL30, RPL37, RPN1, RPS12, RPS17, RPS19, RPS5, RPS9, SAE1, SAMD4A, SATB2, SBNO1, SDCCAG8, SEC31A, SEPTIN6, SERINC3, SERINC5, SERPINA2,
SETD7, SFTPA2, SFXN5, SGPP1, SH3KBP1, SH3RF1, SHANK2, SHTN1, SIPA1L3, SLA2, SLC16A4, SLC20A2, SLC25A2, SLC25A43, SLC35F3, SLC38A1, SLC38A10, SLC39A11, SLF2, SLIT3, SMAD2, SMAD3, SMAD5, SNAP25, SND1,
SPAG9, SPATA6L, SPATS2, SPIRE1, SREBF2, SRSF4, SSH2, ST7L, STK38, STOM, STRN3, STYXL1, SYNE1, SYNJ2, TANC2, TASOR, TBC1D8, TBX18, TCF25, TESC, TFCP2, TFPI, TGFBI, THSD4, THSD7A,
TJP1, TLE1, TLK2, TLN2, TM4SF1, TM4SF4, TMEM123, TMEM267, TMEM41B, TMEM65, TMEM87A, TMX2, TNFRSF10B, TNKS, TNPO1, TNS3, TP53, TP53BP1, TP63, TPST1, TRERF1, TRIM14, TRIM24, TRNP1, TRPM7,
TSC22D1, TTC28, TUBD1, TUFM, TXNRD1, UBE2E1, UBE2E2, UBE2I, UBE3C, UBR5, UNK, UPF3B, USP15, USP24, USP3, USP34, USP53, USP6NL, VDAC2, VPS35, VPS35L, VPS51, VPS53, VPS54, VPS72,
VTI1A, WARS1, WDR20, WDR26, WDR62, WIPF1, WTAP, WWC1, WWOX, WWP1, XPNPEP3, XPO7, ZBTB20, ZBTB4, ZCCHC7, ZFHX3, ZMIZ1, ZMYM2, ZNF254, ZNF33A, ZNF407, ZNF609, ZNF786, ZNF791, ZSWIM6
